Organism: Homo sapiens
Source: Harmonizome dataset Carcinogenome Chemical Perturbation Carcinogenicity Signatures
Set type: small molecule perturbation
Association: gene-small molecule perturbation associations by differential expression of gene following small molecule perturbation
Measurement: gene expression by L1000 assay

Increased expression (23):
CARMIL1, DCUN1D4, RELB, JADE2, PPARG, UBQLN2, MNAT1, MLLT11, SQOR, CXCL2, IKBKE, EVL, PNKP, CHMP6, STK10, EZH2, TSPAN6, POLE2, SRC, DIPK1A, NUDT9, GNAI1, HSPA14

Decreased expression (16):
- SLC7A5 (solute carrier family 7 member 5)
- LDHD (lactate dehydrogenase D)
- CDC20 (cell division cycle 20)
- PRPF4 (pre-mRNA splicing tri-snRNP complex factor PRPF4)
- DNM1L (dynamin 1L)
- IARS2 (isoleucyl-tRNA synthetase 2, mitochondrial)
- HSD17B11 (hydroxysteroid 17-beta dehydrogenase 11)
- VAT1 (vesicle amine transport 1)
- TRIB3 (tribbles pseudokinase 3)
- FGFR4 (fibroblast growth factor receptor 4)
- OXA1L (OXA1L mitochondrial inner membrane insertase)
- HMGCS1 (3-hydroxy-3-methylglutaryl-CoA synthase 1)
- MAP4K4 (mitogen-activated protein kinase kinase kinase kinase 4)
- EIF5 (eukaryotic translation initiation factor 5)
- ZNF768 (zinc finger protein 768)
- GTF2E2 (general transcription factor IIE subunit 2)

Gene set: CRCGN014_HEPG2_3H:M18
(4-chloro-2-methylphenoxy)acetic acid 21.75 um perturbation at 3 h in HEPG2 (Carcinogenome)
